estradiol-2668
Homo sapiens, Harmonizome dataset CMAP Signatures of Differentially Expressed Genes for Small Molecules

Set type: small molecule perturbation
Association: gene-small molecule associations by differential expression of gene following small molecule perturbation
Measurement: gene expression by microarray

Increased expression (99):
ABCA2 ABCB1 ACKR5 ACOX1 ADGRG2 ALOX12P2 ANKEF1 ARMC6 ATXN2L BAZ2A BCAN BLZF1 C8orf44 CCL4 CD300C CNOT3 COLQ COXFA4L2 CREM CRKL CTNNA1 CYFIP2 DBT DCN DGKG
DHRS7 DPY19L1P1 DUX1 DXO EPHB3 F2RL2 FAAH FHL1 FOXO4 GK3 GP5 GPR45 GPR50 HIF1AN HIPK3 HOXB5 ITGA8 KCTD20 KIAA0513 KIT KMT2A LIMK2 LTBP1 MAPK11 MED14
MMP14 MMP3 MNMIP1 NAB1 NID1 NPEPL1 NR1H3 NR2F2 PAPSS2 PDE4D PDE4DIP PER3 PERP PHF1 PKIG PLEKHF1 PPIL2 PPP2R2B PTGER4 PTPN11 PVR RAMP1 RDX RGS13 RRN3P1
SEMA4F SIT1 SLC16A4 SLC35C1 SLC35D2 SLC7A8 SMARCD3 SNCG SOSTDC1 STAM2 STS SYNM TENT5C TNIK TRAPPC9 TRIM25 TRPS1 TYMP UBR4 VSIG10 ZBTB20 ZER1 ZNF337 ZNF34

Decreased expression (97):
- ELOA2 (elongin A2)
- TWSG1 (twisted gastrulation BMP signaling modulator 1)
- IFT46 (intraflagellar transport 46)
- ISG15 (ISG15 ubiquitin like modifier)
- IL2 (interleukin 2)
- PKD2L2 (polycystin 2 like 2, transient receptor potential cation channel)
- GPR3 (G protein-coupled receptor 3)
- LY6D (lymphocyte antigen 6 family member D)
- PDE6C (phosphodiesterase 6C)
- CHRNA9 (cholinergic receptor nicotinic alpha 9 subunit)
- CCL27 (C-C motif chemokine ligand 27)
- TCTA (T cell leukemia translocation altered)
- H2AC14 (H2A clustered histone 14)
- PRSS53 (serine protease 53)
- MYBL1 (MYB proto-oncogene like 1)
- IFT140 (intraflagellar transport 140)
- SULT1B1 (sulfotransferase family 1B member 1)
- DNAJC28 (DnaJ heat shock protein family (Hsp40) member C28)
- C22orf46P (chromosome 22 open reading frame 46, pseudogene)
- ADGRE3 (adhesion G protein-coupled receptor E3)
- TNS2 (tensin 2)
- CIDEC (cell death inducing DFFA like effector c)
- HAMP (hepcidin antimicrobial peptide)
- CYP39A1 (cytochrome P450 family 39 subfamily A member 1)
- ADAM2 (ADAM metallopeptidase domain 2)
- CLIP2 (CAP-Gly domain containing linker protein 2)
- PRSS12 (serine protease 12)
- MCPH1 (microcephalin 1)
- KHDRBS2 (KH RNA binding domain containing, signal transduction associated 2)
- RBFOX1 (RNA binding fox-1 homolog 1)
- CCDC92 (coiled-coil domain containing 92)
- MBL1P (mannose binding lectin 1, pseudogene)
- CDKL1 (cyclin dependent kinase like 1)
- H2BC7 (H2B clustered histone 7)
- SIX3 (SIX homeobox 3)
- CNN1 (calponin 1)
- TRMT9B (tRNA methyltransferase 9B (putative))
- MRNIP (MRN complex interacting protein)
- CDON (cell adhesion associated, oncogene regulated)
- P2RY11 (purinergic receptor P2Y11)
- OR2F1 (olfactory receptor family 2 subfamily F member 1)
- DOK3 (docking protein 3)
- H3C8 (H3 clustered histone 8)
- C8A (complement C8 alpha chain)
- GSTZ1 (glutathione S-transferase zeta 1)
- TAF13 (TATA-box binding protein associated factor 13)
- NXF2 (nuclear RNA export factor 2)
- UBQLN4 (ubiquilin 4)
- CHRNB1 (cholinergic receptor nicotinic beta 1 subunit)
- KIF20A (kinesin family member 20A)
- KRT81 (keratin 81)
- AMT (aminomethyltransferase)
- H1-4 (H1.4 linker histone, cluster member)
- H2AC13 (H2A clustered histone 13)
- MXD3 (MAX dimerization protein 3)
- HOXC8 (homeobox C8)
- TTLL1 (TTL family tubulin polyglutamylase complex subunit L1)
- CLCN2 (chloride voltage-gated channel 2)
- MACF1 (microtubule actin crosslinking factor 1)
- PKD1L1-AS1 (PKD1L1 antisense RNA 1)
- ZNF76 (zinc finger protein 76)
- KCNA6 (potassium voltage-gated channel subfamily A member 6)
- ARHGEF38 (Rho guanine nucleotide exchange factor 38)
- H2BC15 (H2B clustered histone 15)
- VEGFC (vascular endothelial growth factor C)
- NACA2 (nascent polypeptide associated complex subunit alpha 2)
- ERN2 (endoplasmic reticulum to nucleus signaling 2)
- BSPRY (B-box and SPRY domain containing)
- SLC16A6 (solute carrier family 16 member 6)
- LIMD2 (LIM domain containing 2)
- TNFRSF8 (TNF receptor superfamily member 8)
- WDR25 (WD repeat domain 25)
- RHBDF2 (rhomboid 5 homolog 2)
- RAPSN (receptor associated protein of the synapse)
- NKX3-2 (NK3 homeobox 2)
- NEUROD4 (neuronal differentiation 4)
- METTL16 (methyltransferase 16, RNA N6-adenosine)
- IFNA14 (interferon alpha 14)
- UNC13A (unc-13 homolog A)
- BCAR3 (BCAR3 adaptor protein, NSP family member)
- CASP5 (caspase 5)
- FBXW4P1 (F-box and WD repeat domain containing 4 pseudogene 1)
- H3C2 (H3 clustered histone 2)
- TAB1 (TGF-beta activated kinase 1 (MAP3K7) binding protein 1)
- SYNPO2L (synaptopodin 2 like)
- H2BC10 (H2B clustered histone 10)
- CDK20 (cyclin dependent kinase 20)
- TNFRSF14 (TNF receptor superfamily member 14)
- SPON2 (spondin 2)
- NPFFR1 (neuropeptide FF receptor 1)
- SERPINE2 (serpin family E member 2)
- HPR (haptoglobin-related protein)
- PIPOX (pipecolic acid and sarcosine oxidase)
- AEN (apoptosis enhancing nuclease)
- SLC68A1 (solute carrier family 68 member 1)
- ENTPD5 (ectonucleoside triphosphate diphosphohydrolase 5)
- CD70 (CD70 molecule)
